# Genes Changed In Cerebellum Of Dox Treated FRDAkd Vs WT Mice At 20 Wk GSE98790

Organism: Mus musculus
Source: Enrichr library HDSigDB Mouse 2021
Set type: gene signatures collected for Huntington's disease research
Resource: https://www.hdinhd.org/

Genes (45):
Acot1, Add1, Aldh1l1, Atp13a4, Cabp2, Casp1, Col23a1, Cpsf4l, Cx3cl1, Cyb5r3, Cyba, Cyp7b1, Dcaf7, Dpp3, Dpy30, Etnppl, Fam76a, Fmod, Fxn, Gask1b, Gprc5b, Gstk1, Hsd3b7, Igfbp5, Krt24,
Laptm5, Lrp11, Maf, Mreg, Olfml1, Pdlim3, Pdlim4, Pfkl, Ppt1, Rab31, Rida, Sat1, Slc1a2, Slc38a5, Snx4, Spag1, Timmdc1, Tnc, Tst, Wnt7b

Study: GSE98790
